Gene list: CHML
Organism: Homo sapiens
Source: Harmonizome dataset CM4AI KOLF21J CRISPRi Gene Perturbation Atlas
Set type: gene perturbation
Association: gene-gene perturbation associations by differential expression of gene A following perturbation of gene B
Measurement: gene expression by RNA-seq
choroideremia-like (Rab escort protein 2). The product of the CHML gene supports geranylgeranylation of most Rab proteins and may substitute for REP-1 in tissues other than retina. CHML is localized close to the gene for Usher syndrome type II. [provided by RefSeq, Jul 2008] (NCBI Entrez Gene Database, 1122)

Increased expression (214):
ANO3, CMPK2, APOL6, IBSP, SLC2A5, LOC124905976, SIGLEC15, GAGE10, MIOX, CSF3R, GH1, MSX1, ABCD2, OPRM1, ZNF324B, PLAAT2, MZB1, LOC124906010, TMEM132D, EPCIP, HCRTR2, MFAP5, TRIM77, MYOM3, TYRP1,
AZGP1, AMTN, PAX7, DIRAS3, MT1HL1, ARHGAP36, SIGLEC9, TCHHL1, C12orf71, CYP4F12, BTBD16, SGCA, CYP4A22, PRR22, SP9, RNF133, MYO1G, PRDM13, LBX2, CRYGB, TREML1, SPINK13, FGF6, TDRD9, PTGER2,
TPSD1, CD3G, PEAR1, FOXA2, SPEM1, PTGDR2, MLN, ACKR5, ASB5, GATA6, LRRC72, FMR1NB, ACER1, MGAT4D, ZNF593OS, CFAP97D2, PMIS2, MYOCOS, HTD2, PHF24, ERVW-1, MYH1, PGLYRP2, SBSN, P2RY8,
TAS2R3, CFHR2, GJA3, TXLNB, KNG1, SERPINA12, CD209, LIPK, DTHD1, CLDN24, CDSN, AWAT1, CATSPER3, CD79A, HPR, MAG, OR7C1, TEX53, ITGA8, MAB21L1, IL36R, HUS1B, TCP11X2, ARG1, NPBWR2,
TBC1D10C, CTAGE9, VNN2, GRK1, EDN3, SOWAHA, HRCT1, CCL27, MYF6, PCDHGB4, MUCL1, CHI3L2, CFI, GOLGA8K, LMX1B, WNT10B, MGP, DDI1, PCDHAC2, NKX6-3, CD28, PSG6, PNLIP, ITGB3, CSF2RB,
PTPN20, UTS2R, KLK15, BLID, PLA2G4E, FHIT, MT1B, AMER2, PSMA8, TAS2R41, PAGE2B, MT1A, FUT6, PPP1R3G, CHRM4, PAX6, HSF4, NUTM2D, ABRA, CLEC2A, FITM1, DEFB134, TRPM8, AGR3, TTC36,
TMEM272, SERPIND1, CX3CL1, VCX3A, GNLY, DUSP5, ZNF334, MRPL41, PCDHA1, SEC22A, FDXR, CLUH, GABRA2, COL24A1, ZNF696, DEDD2, ZNF275, CARD11, LSM8, MATN3, MAPK8IP2, JPT2, DBNL, ANKMY2, VAMP1,
CRTC1, PPA1, PSORS1C1, RP2, F11, MTUS2, ITGAM, ASIC4, KLF12, ASIC2, TCAF1, SPATA7, P2RX1, CHMP6, HACD4, ZNF205, NCAM1, RRP9, U2SURP, ADAM22, ATP6V1H, KLHL10, RIT1, GPR157, UBE2E1,
PLPP3, FEZ1, OSBPL2, CRK, CDK2AP2, WARS1, PTPN14, H4C6, STRA6, SLC25A20, ISG20, FMO5, ZNF121, POGLUT3

Decreased expression (95):
PRSS53 LAMP5 ADAM33 NTSR1 NFE2 FITM2 POU3F2 HJV TAS2R1 TRPV2 ADAM29 SPDYE2B IRX5 GNAT2 C2orf80 LCN12 PNLIPRP1 LHFPL7 EXOC3L1 SLC22A13 ERVV-2 THPO LOC122526780 SIX3 PKHD1L1
SERPINE3 TLDC2 KCNJ4 LGALS4 ZNF564 DNAJB13 GABRD FNDC1 CYP46A1 AGMAT MTURN SMIM7 CGRRF1 CIAPIN1 TRAPPC14 DNAH10 SLC8A2 TDP2 ADAM32 LSR ADAMTS18 CTTNBP2 ACSS1 GRIN3A EHHADH
MIS18BP1 ZNF581 ALG8 SGCG YLPM1 ADAMTS19 FNDC11 EID3 FPR3 CAB39L CLOCK DEAF1 UTP3 PLPPR1 ZNF747 NCAPD3 INHBE CC2D2B SPINDOC KIFC1 RAVER1 EIF1AX COL11A1 LCK MAPKBP1
ZFP36L2 PEX1 TBCD THBS2 VASP NUP98 GRPEL1 ZWINT DOCK4 RPL36AL ELOVL5 GRAMD4 LAMP1 TIFA CHML GPX2 UBE2I RBM11 SEMA4F CAMKV
